Organism: Homo sapiens
Source: Enrichr library Diabetes Perturbations GEO 2022
Set type: genes differentially expressed in disease samples or models against controls
Resource: https://appyters.maayanlab.cloud/#/Gene_Expression_T2D_Signatures

Up-regulated or higher (214):
AARD, ABCC12, ABCG4, ABLIM3, ACE2, ACOT1, ADAMTS1, ADAMTS18, ADAMTSL1, ADCY1, ADD2, ADRB1, AFAP1L1, AKAP12, ALPL, AMDHD1, ANKRD55, ANKS1B, ART1, ARX, ASTN2, ATCAY, ATF3, ATOH8, AVPR1B,
BASP1, BATF, BCAS1, BMP2, CACNG4, CACNG7, CALB1, CALCA, CALCR, CAV1, CAV2, CD300E, CDC42EP3, CDCA7L, CDH12, CDH18, CDH9, CFI, CHL1, CITED1, CLDN11, CLDN9, COL1A2, COL3A1, COLGALT2,
CORIN, CTXN2, DCN, DMD, DNAH1, DNAH11, DPT, DRC1, EDIL3, EDN3, EEF1A2, EFNB2, EFS, EGFLAM, EGR2, EGR3, EGR4, EPB41L2, EPHA3, ETV1, FAM13A, FAM184B, FBN1, FBP1, FEV,
FGB, FLRT2, FOS, FSD1, FSTL4, GABRA4, GALNT13, GC, GCG, GFRA1, GLI2, GPC6, GPRC5B, GPX3, GRIA2, HCAR1, HEBP2, HEYL, HHATL, HIGD1A, HK1, HSD17B3, ID1, ID3, IER2,
IGSF21, IRX1, IRX2, ITGBL1, ITIH2, JAKMIP2, KCNA5, KCND3, KCNIP3, KCNJ3, KCNK3, KLB, KLF4, KLHL13, LAMA2, LAMA5, LRRN3, LRRTM3, LRTM2, LUM, MAFB, MAMLD1, MAPK4, MC4R, MCTP2,
MLF1, MSTN, MYOF, NAT1, NDST4, NEFM, NGF, NID1, NPAS4, NR4A1, NR4A2, NR4A3, NSG2, NTNG1, NXPH1, OAT, OLFM3, OLFML2B, OPRL1, OTOF, OXTR, PAPPA2, PCDH8, PCDH9, PDE6C,
PDK4, PEG10, PGM5, PGR, PIANP, POU3F4, POU6F2, PPP1R3B, PPP2R2B, PRKG1, PROM2, PRR16, PSAPL1, PTCHD1, PTPN14, PTPRK, RAB38, RAB3C, RASSF9, RBFOX1, RCN3, RGMA, RGS4, RIMKLB, SAMD5,
SEMA3E, SEMA4F, SERTM1, SFRP5, SGCE, SLC25A33, SLC27A2, SMARCA1, SNED1, SNTG2, SORCS1, SORCS2, SORCS3, SPATS2L, SPRY1, SSTR2, ST8SIA2, ST8SIA6, STAT4, STC2, SYTL2, TAS1R2, TCEAL5, TFPI, TGFB2,
THSD7A, TMEM252, TPM2, TRNP1, TSPAN12, TTC6, TTR, TUBB1, UBE2QL1, UNC13C, UPK3A, VWDE, WNK3, WWC1

Gene set: GSE109285 Mature Cells Mm 2CellTypes
Study: GSE109285
